Gene list: CPC006 PC3 24H-itraconazole-10.0
Species: Homo sapiens
Database: Enrichr library LINCS L1000 Chem Pert
Set type: genes differentially expressed after treatment with a drug or compound
Resource: https://clue.io/

Up-regulated or higher (13):
CA12, AKIRIN2-AS1, GNB5, AKR1C1, NOTCH1, CHRDL1, CAPN10, CASP6, CCL17, CACYBP, ARHGAP28, MARS1, ASPN

Down-regulated or lower (3):
AGRN, SMYD3, TIMM9
